LJP006 HME1 3H-saracatinib-1.11
Homo sapiens, Enrichr library LINCS L1000 Chem Pert

Set type: genes differentially expressed after treatment with a drug or compound
Resource: https://clue.io/

Up-regulated or higher (42):
NDRG2, DEPTOR, GPX3, TXNIP, TDO2, PCNA, SCGB1D2, NFIB, ABHD4, HMGB2, NFIL3, CA12, RGS1, CD24, EPAS1, SYNE2, FADS2, ALDH3A2, RCBTB2, SCGB2A2, MEIS2, SCGB2A1, DDIT4, GYG1, GPRC5B,
FHL1, AKR1B10, CLU, TSC22D3, NNMT, ANPEP, ALDH1A1, ANXA1, FOXG1, SORBS1, PPIB, LPL, KCNE4, FABP4, PIK3R1, TMSB15A, IFI6

Down-regulated or lower (64):
ALOX5, ASS1, AUTS2, BHLHE41, BIRC3, BMP2, CBLB, CCL20, CHIC2, COL9A2, COMP, CSGALNACT1, CXCL1, CXCL2, CXCL3, CXCL6, CXCL8, DDX21, DDX3Y, DHRS2, DSP, DUOX2, EPHA3, ETS1, GPRC5A,
GREM1, HMOX1, ICAM1, IL6, IL7R, INHBA, KDM5D, KRT19, LAMA3, LAMC2, LIF, LPXN, MAP2K3, MMP10, MMP7, NRIP1, PFKFB3, PLAT, PLAU, PMEPA1, PPIF, PRKAR2B, PTGS2, RAP1GAP2, RNF128,
RUNX3, SCG5, SERPINA1, SMAD7, SORL1, SPHK1, STEAP1, SULF1, TNFAIP3, TNFAIP6, TSPYL5, UGDH, WNT5A, ZC3H12A
